Organism: Homo sapiens
Source: KnockTF
Method: differential expression after knockdown or knockout of a transcription factor or cofactor; direction is not given

Most changed genes, in the source's order (500):
IL11, FLNC, AKR1B10, ABCA1, KYNU, AKR1C4, ANGPTL4, CDKN3, KRT81, RAP1GAP, ALOX5AP, CYP1B1, AKR1C3, TRIML2, CPA4, MSLN, KISS1, KIF20A, MAMDC2, SACK1D, FBP1, SERPINB2, ALCAM, PTBP3, LIMCH1,
EREG, LSM14A, STK40, SRXN1, TLN1, MALL, ASAP3, PNMA2, IL1A, ICMT, PRC1, GAS6, TNFRSF21, STX3, HMGB2, SPRYD3, JARID2, FSTL3, PDGFC, GLS, ALDH3A2, NT5DC2, SH3KBP1, CADM1, NMRAL2P,
TRIM6, EEIG2, BTBD2, ZFYVE26, PTPRK, PGD, SAR1B, KRT86, MOK, AKR1B1, YWHAH, CALB2, SCAMP1, SERINC2, IGF2BP3, AARS1, E2F7, LRRC20, IPO11, ECH1, NR2F2, SEL1L3, TGM2, SNRNP27, UGDH,
TH, PTGR1, LPAR1, PGRMC2, SLC2A3, TSC22D1, RGS4, STX2, CEBPD, ERRFI1, SPDEF, EIF3F, EEIG1, EVA1A, F13A1, KLF13, CHMP1B, H2AC19, CTSL, IRAK2, AKR1B15, CNIH4, CENPA, PANK3, NUDT15,
MSMO1, ITGA5, TFPI, PLAC8, RAB11FIP1, F3, ASPM, GCLC, FHL1, DNMT1, WWC1, MXD3, TYMS, HIPK2, DENND6A, SARS2, MEF2D, RUVBL2, PIR, PTPRF, ZSWIM4, ITPRIPL2, TM4SF1, ANLN, ASNS,
UBQLN3, PRSS3, PLEK2, PSRC1, NBL1, MTMR9, TSPAN9, ALDOC, KIFC1, KIF11, CDCA3, ATP1B1, IKBKG, CLIC3, LDLR, TSKU, GLA, H2AC18, HSF2BP, FAM111A, CD74, LCOR, EIF4E2, SNORA79, RNF44,
INHBB, FBXO33, STMN3, FRMD8, FRAT2, CCNA1, RAB31, SAC3D1, TROAP, B9D2, ITGA2, CLIC4, CCNE2, CBX5, HARS2, RGS17, IL10RB, XBP1, PEA15, TMEM158, SPANXD, DYSF, FAM171A1, PLAT, WWP1,
NCOR2, SLC16A2, DSG2, RBM47, TUBB6, FZD2, NFIB, ALDH9A1, CHRNB1, ADAM19, ITGB4, CNTNAP1, SNAPC1, TPX2, STYXL1, CPD, NDC80, DPY19L1, MAP4K4, P3H2, MDC1, REXO1, KLF4, AKR1C2, HIBADH,
AHNAK, NINJ1, MR1, MED20, GPRC5C, LSM7, TNIP1, MED28, RDX, WDR72, F2RL1, TMEM144, AJUBA, AURKA, TKT, GALK1, MYBL1, PACSIN3, GAMT, TMEM184B, NEK2, GPR68, WASF2, RIT1, TPK1,
BCL6, SCD, NCAPD2, GLO1, HLA-DRA, CHST14, GLRX, CDA, VPS36, ABCC4, RAB22A, PRELID1, SLC41A1, NIBAN2, GOLT1B, SPANXA1, DUSP18, ATOSB, BASP1, FBXL18, TGFBR3, BAZ2B, JMJD8, MAOA, BCL2L13,
FIBCD1, GNB1, KIF4A, TM4SF19, HJURP, RALGAPA1, PELI2, TRIB1, PRR7, SLC23A3, HMG20B, ALPK2, TCN1, IVNS1ABP, GNG11, TNFRSF6B, CDCA2, PAWR, SLC29A1, BCL3, ATP7A, PPP6C, ZMIZ2, LOXL4, UCP2,
ISOC2, CDH4, DLGAP5, SPRY2, SGTA, SERPINB5, ASB13, FSTL1, NAV2, MXD1, IGFBP7, MYL12A, CKB, IL13RA2, APOLD1, WBP2, NUPR1, H2AC6, CCP110, TBC1D13, ANKRD46, PDGFRB, PCMTD1, EDEM1, AHNAK2,
CNOT3, MGST1, DUS3L, NKIRAS2, PTHLH, SH3BP5L, STEAP3, FST, CD163L1, CRISPLD2, TUBB7P, PANX2, SURF4, EIF2S2, VPS35, GOPC, HYI, LAMB2, TPP1, ANKS1A, ZNF358, ABR, EEF1AKMT1, LYPD1, CCDC106,
TOX2, HGS, CDKN1A, BAMBI, PIGP, MT1G, CMTM3, CBLB, MBP, PERP, FAM43A, MYLIP, RUSC1, MAPK6, TP53I3, KIAA1217, LY6E, ATP6V0A1, HYLS1, LRP5, CPT1C, UQCC1, ULK1, SS18, MYH10,
XPR1, MTMR14, ISG15, DHRS7, MSRB2, RPPH1, ENPP1, ZNF702P, DNAJC7, H2AC20, PIP4K2A, INSIG1, PTGS2, GSTM3, TK1, RXRA, GOLPH3L, USO1, CITED2, TALDO1, DNASE2, PLEKHA6, UGP2, LRP1, JOSD1,
CLCN7, RBPJ, TMBIM4, RC3H2, HMOX1, TMEM43, TARDBP, KRTAP2-1, CTSH, MPRIP, RELL1, BAIAP2L1, TRIB3, GARS1, GNA13, TTK, SERTAD4, PPP1R14B, PSAT1, B3GNT6, ZNF362, CCDC92, FTSJ1, OMA1, NUSAP1,
PRDM4, CLDN23, KLHL2, SCARNA18, SNTA1, TOB1, OSGIN2, H2BC12, EFEMP1, TIMP3, SPA17, ALDH1B1, SCYL2, ANKRA2, NSMAF, ENG, SLC7A11, MGC87042, CD320, PAQR3, KCTD14, PHC2, ALYREF, RAB15, CDK7,
MIR503HG, H2AX, EMC9, TMEM135, HPCAL1, ARID3A, NXN, PSMC3IP, OIP5, SQSTM1, SIDT2, DDB2, RHPN2, MBOAT7, CDH11, WARS2, NCOA7, TOP1MT, SCG5, ZZEF1, SERPINE2, OCIAD2, TERC, EXOSC6, NDRG1,
NTHL1, UNC93B1, MRPS9, PACSIN2, ZFP37, EIF4A3, E2F2, CYP4V2, CLPP, PBK, DENND2A, LAMC2, CYP24A1, MSRB3, DAP3, RPL36A, IFIT2, GDPD5, TRIM68, KRT24, PTMS, IFT74, H2BC5, KLHL5, TUBB4B,
ARL4C, SLC39A11, CAPN11, TAX1BP1, H2BC4, OLFML2A, MATN2, LMNB2, SH3BP1, SIPA1L2, ADCY9, ABCC3, NAV3, NAMPT, PRICKLE1, ALDH3A1, INTS12, SBF1, BLTP2, SEC24A, TNFRSF10B, DDIT4, FOXK1, DAAM1, TMEM50B

Perturbed factor: SOX4 (DataSet_03_247)
